Gene list: Marine Products 4A 4D GSE132500 1
Species: Homo sapiens
Database: Enrichr library RNAseq Automatic GEO Signatures Human
Study: GSE132500
Set type: genes differentially expressed between conditions of a GEO RNA-seq study

Up-regulated or higher (250):
FLCN, RSU1, KLF11, SOX12, MYL9, SAMD4A, DOCK2, PDZK1IP1, SLC22A5, KRT7, FRMD6, ATP6V0E1, ZNF469, CCDC9B, CTIF, CSRP1, CEBPG, SCN9A, MYL6, DNMT3B, PDLIM7, MUS81, ATF4, PSPH, ABHD4,
SLC1A4, SYNC, CTPS1, AD000671.6, RHOBTB2, ARSI, TGFB1I1, PLK2, KRT4, SIRPA, RPL12P28, PHLDB1, LSS, UBD, IGDCC4, SLC38A7, TUBA1A, ANKRD2, SYNDIG1, CACNG4, SYNE1, CDV3, ALPK2, SMTN, YWHAH,
ANXA8, ACTB, COL7A1, KLF6, COTL1, BCAT1, ADGRF4, CCN2, NUAK2, GCLM, STC2, SLFNL1, SFRP4, PKDCC, NCF2, FSTL1, ATF3, CTD-2021K4.1, EDN2, MARCHF4, DAPK3, HMOX1, S100A3, BCL2A1, RHOB,
MB21D2, DCDC2, JUN, YARS1, CTSS, BOK, TLN2, MDGA1, FAM167A, TUBB2B, NXN, RNF121, RASGRP1, UAP1L1, AC010970.2, UBE2Q2, NPY4R2, CYTH3, NEXN, MYLK, ADM, RP11-35N6.6, ANXA8L1, MFSD12, AC023283.1,
RASSF3, FZD2, NDST1, TP53, ALDH1L2, NRXN3, TUBB2A, VEGFA, ASNS, BEND6, COL4A2, SRF, ITFG2, EBPL, HKDC1, CAVIN1, COMMD7, EVA1A, RAB32, HNF1B, AMOTL2, MMP24, ZYX, DUSP1, COXFA4L3,
COPRS, MEX3D, EPHB2, GARS1, LBH, VIM, PCK2, NPY4R, TMEM14C, IGFN1, NIBAN1, KIRREL3, BAAT, LPCAT1, CMTM3, CCBE1, GPRC5B, TAGLN, SLX1A, RRAS2, THBD, TSPAN2, TGFB2, PCYT2, NUPR1,
SMAD7, JAK1, IL32, FLNA, IL18BP, LACTB, MTHFD2, SPOCK1, EIF4EBP1, HTR1D, JDP2, RND3, FOXF2, KCNJ16, CDKL2, RP11-385D13.1, PALM2AKAP2, TPM1, NKAIN4, CDH2, TLCD4, FSTL3, TRAM1, AP5Z1, PEAR1,
AMIGO2, PARP12, KCNH1, VLDLR, IL11, CAPN2, RASEF, AC007192.4, APBB1IP, THOC6, COL4A1, COL5A1, GREM1, ACKR3, ALOX5AP, EFHD2, PEA15, GFRA1, DAB2, NCK2, ANXA3, CPNE7, HAVCR1, ANKRD1, CHAC1,
SERPINE1, CCDC80, SLC7A1, TGFBR1, NIPAL4, PALLD, ITGB6, IRAK1, NPTX1, KRT80, CBS, AJUBA, IVNS1ABP, EEPD1, METRN, FGF2, CLTCL1, SQSTM1, CDH4, NPC2, BMAL2, TNFRSF12A, MCOLN3, GLIPR1, COL16A1,
CCL2, KLF7, PDXK, FBXW10, KCTD15, IFRD1, CXXC5, TUFT1, TRIB3, MSC, BST1, AC112497.1, CCN1, TNFAIP8, MATN2, HAAO, ETS2, GLS, BIRC3, PSAT1, MYH9, ANK2, LAMC2, PHGDH, H1-4

Down-regulated or lower (250):
ABCG2, AC024592.12, AC037459.4, ACOX2, ACVRL1, ADAM28, ADGRE2, ADGRL1, AGFG2, AGR2, AKAP12, AL049829.1, ALDH3A1, AMPD2, ANGPTL4, ANPEP, AP000275.65, APOLD1, AQP3, ARHGAP18, ARHGAP26, ARL4C, ARRB1, ARSD, ASB4,
ASIC1, ASPH, AXIN2, B3GNT3, B4GALT5, BCL6, BSCL2, BSG, CA9, CACNA1B, CACNA1G, CAST, CCDC180, CD44, CDC50A, CDCP1, CEACAM5, CEACAM6, CEMIP, CES1, CES3, CES5AP1, CH17-296N19.1, CHURC1-FNTB, CKB,
CLU, CNTN1, CNTNAP3, CNTNAP3B, COL21A1, COL3A1, COL5A2, CRABP2, CTB-52I2.4, CTD-2104P17.1, CUTC, CXADR, CYB5B, CYP2S1, DCLK1, DHRS2, DKK1, DNM3, DRD1, DUSP4, DUSP6, EGLN3, EML4, EPHA2, EPHB3,
ETV1, ETV4, ETV5, EVA1C, F2RL1, F5, FAAHP1, FAM107B, FGF19, FGFBP1, FN1, FRMD4B, GAL3ST1, GLG1, GNAI1, GP6, GPCPD1, GPRC5A, GPX2, GRAMD1B, GRHL3, GYS1, HAL, HES7, HEXIM1,
HHIPL2, HILPDA, HK1, HMX2, ID4, IGF2, IGSF10, INSL4, IQGAP2, IRS2, ISLR2, ITGA2, ITGA6, ITGB4, ITGB5, ITPRID2, JUP, KCNJ2, KCNN4, KCNV1, KCTD6, KRT18, KRT8, LGR6, LINGO2,
LRATD2, LRP1, MALL, MESP2, MGAT5, MMD, MPP7, MST1R, MT-ND6, MUC5AC, MUC5B, MYO18A, NCEH1, NDUFAB1, NES, NFAT5, NKD1, NOMO1, NOMO2, NOSTRIN, NOTCH3, NR4A2, NT5E, NTS, OAS1,
PADI2, PADI3, PCDHA1, PDHX, PDIA4, PDK4, PER1, PHLDA1, PIGO, PLA2G4A, PLCXD1, PLEKHG6, PLEKHH2, PLPPR2, PLXND1, PPFIA4, PPL, PRODH, PRR15L, PSD3, PTGS2, RAB26, RAB3D, RAET1G, RASSF9,
RHPN2, RNASE1, RNF145, RNF43, ROR2, RP11-298I3.5, RP11-407N17.3, RP11-432M8.8, SCARA5, SCG2, SEMA3A, SEMA6B, SERINC5, SERPING1, SERPINI1, SH3PXD2A, SIDT1, SLC12A2, SLC23A2, SLC26A10P, SLC2A3, SLC4A9, SLC7A2, SLCO4A1, SLITRK6,
SLX1B, SMOX, SOX21, SOX9, SP9, SPAG4, SPRY4, ST3GAL5, ST8SIA4, STC1, SUSD2, SYNGR4, SYNJ2BP-COX16, SYT1, SYT12, SYTL5, TACC2, TBC1D8, TBX3, TENT5A, TFF1, TGFBR3, TGM2, THSD4, TLE3,
TMC8, TMCC3, TMTC2, TNFRSF10D, TNFRSF19, TNFRSF1A, TNFSF15, TNS2, TOB1, TOR4A, TRPV2, TSC22D1, TSPAN13, TUT1, UNC13A, UNC5D, URB1, VCAN, VEGFC, VWA5A, WWTR1, ZDHHC8BP, ZMYND8, ZNF503, ZNRF3
